Organism: Homo sapiens
Source: Enrichr library LINCS L1000 Chem Pert
Set type: genes differentially expressed after treatment with a drug or compound
Resource: https://clue.io/

Up-regulated or higher (120):
ABAT, ABCA1, ABI2, ADCYAP1, ADGRA2, ADH5, AFF1, AHCYL2, ALDH3A1, ALDOB, ANO10, ARHGEF3, ASAP2, ATP11A, BAG3, BEX4, BPESC1, C5, CA4, CAPN11, CAPRIN1, CAT, CCL25, CDHR1, CDO1,
CEP97, CFH, CHN2, CLCNKB, COCH, CTBP2, CYP1A2, CYP2R1, DDX4, DICER1, DNMT3A, DTL, DTNA, DYNC1LI2, ECD, EDEM3, EHD2, EP300, ERG, ERLIN1, FBLN1, FLJ42627, GAPDH, GOLGA2, HDAC6,
HLF, HSP90B1, HSPH1, HTR5A, HUNK, HUS1, ICAM2, IDUA, IFT81, IL17RC, INTS9, ITGB4, ITIH3, KCNMA1, KCNQ2, KIF5C, KLHL26, KRT5, LARP7, LOXL2, LSM14A, MAN2B1, MAP2K2, MAPKBP1, MAPRE3,
MEIS3P1, MELK, MPIG6B, MS4A12, MT1G, MTMR7, MYG1, NABP1, NBR1, NCR1, NCR3, NPHP4, NPHS1, NPM1, NPRL3, NPY, NRG1, OR1D2, PATJ, PBX1, PKP3, PMEPA1, POLR2I, POU3F1, PPP1R14B,
PRDM13, PRNP, PTK2B, PTMA, RFPL2, RGS9, RTN3, SYNGR3, SYNRG, TCP11L1, TDRD3, TFPI, TNFAIP8, UBAP2L, UBQLN2, WASHC3, WSB1, ZNF329, ZNF821, ZNF83

Down-regulated or lower (85):
BMP1, KATNA1, GNPDA1, ZNHIT2, BTBD7, BLNK, ACO2, DSP, CIB2, RECK, CCL19, DCAF8, CENPM, DYRK1A, NUP133, KIAA0753, ADM, ELK4, QTGAL, ZNHIT6, AAK1, ZNHIT3, ELK1, CAMKK2, GHITM,
UBE3C, ZSCAN2, OXA1L, AP1M2, FBLN1, ZNF79, CALM3, B3GALT2, CD28, ABHD2, MROH9, CYP4B1, FXR1, BCL7A, AHNAK, EDRF1, TOP2A, CHKA, CHD3, CDC14B, HSPA13, DLK2, ALDH4A1, CSPG4, GGA1,
BABAM2, HEBP1, TJP1, FAM20B, HLA-DRA, ATP6V0A2, AFM, DDX3X, MAPKAPK2, EIF3M, ZNF787, DNAJC22, GET1, CEP135, CCL18, FASTKD2, ZNF783, ZSCAN18, DAG1, BAIAP3, COPB2, PIK3R4, ABCE1, CTNNA1, CELSR3,
OR2W1, B4GALT3, OXCT1, EEF1D, CDADC1, APLNR, ARMC9, B3GAT1, CCDC88A, ADCY2

Gene set: CPC013 HA1E 6H-BRD-K69852452-10.0
